Organism: Homo sapiens
Source: Enrichr library LINCS L1000 Chem Pert
Set type: genes differentially expressed after treatment with a drug or compound
Resource: https://clue.io/

Up-regulated or higher (71):
CDHR1 BLM RRP1B PLXNA1 CCL18 ANKRA2 BMP7 ANXA11 CASKIN2 CHD8 ANO10 RETREG2 RFX5 SYNGR3 SMC1A ASRGL1 AJAP1 ERLIN1 IGHM CLN3 DMAC2L UBE2C HSPH1 AMZ2 CACFD1
PTK2B ATP6V0A2 GAP43 ATP8B4 CD81 IGFBP1 CDH3 CLDN7 CORO1A GRM1 DHRS2 IFNA2 ATXN7L1 VPS26C ADH5 ATF1 DEPDC5 GEMIN4 MARS1 FOSL1 NFIB ELK4 HOMER2 HNRNPH3 DOCK6
AQP1 FBXO9 CAPRIN1 TMEM258 ESR1 KIF14 FAM53B ANKRD36BP2 DSP CEP97 ALDOB PPP1R14B ATXN10 CCNA2 SH3BP5 EMC7 MELK PLXDC1 AP2S1 DPT PHKB

Down-regulated or lower (49):
ABCC3 ABI2 ABR ADRA1A ASXL2 ATOX1 ATP2B2 ATP6V0E1 BBS4 CALU CASP6 CCNF CDK5RAP3 CENPM CHRNA3 CLTB COL4A3 COPZ1 CPNE6 CREG1 CUL4B DNASE1L1 EBAG9 EHBP1 EPHX2
EYA2 GID8 GJB5 GPR22 HEMK1 ICOS IGF2BP2 IL16 MACF1 MAP2K3 MFNG NALF2 NPRL2 NTRK3 OGFRL1 RIPOR1 RMC1 SMNDC1 SZRD1 TBC1D1 ZNF93 ZNHIT1 ZRSR2 ZSCAN12

Gene list: CPC006 PL21 6H-mln4924-11.1
